Compound: nicardipine
Species: Homo sapiens
Database: DSigDB
Evidence: expression signature from Connectivity Map microarrays

Up in MCF7 cells (2):
APP, PPP3R1

Down in PC3 cells (1):
APP

Up in PC3 cells (1):
- USP10 (ubiquitin specific peptidase 10)
